Gene list: Keap1 OE mouse GSE11287 sample 1000
Species: Mus musculus
Database: Enrichr library Gene Perturbations from GEO
Study: GSE11287
Set type: genes differentially expressed after knockdown, knockout, mutation or overexpression of the named gene
Resource: http://www.ncbi.nlm.nih.gov/geo/

Up-regulated or higher (238):
Aass, Abcc2, Abcc3, Abcc4, Abcg2, Abcg5, Abhd4, Aco2, Acox2, Agt, Ahcy, AI132709, Akr1a1, Akr1c19, Akr1d1, Alb, Aldh1a1, Aldh1a7, Aldh1l1, Aldh6a1, Aldob, Ambp, Angptl3, Ankhd1, Anxa13,
Aox1, Apcs, Apoa1, Apoc1, Apoc4, Apoe, Aprt, Por, Arg1, Asl, Asns, Atox1, Atp5mc3, Atp5pb, B2m, Bhmt, Blvrb, Bnip3, Cat, Cbr1, Cbr3, Cdo1, Cds2, Ces1c, Ces1g,
Ces2c, Cisd1, Coq7, Cps1, Creg1, Cth, Ctsl, Cyb5a, Cyp1a2, Cyp2a12, Cyp2a5, Cyp2b9, Cyp2e1, Cyp39a1, Cyp3a13, Cyp3a25, Cyp4a10, Cyp4a14, Cyp7b1, Cyp8b1, Dctn2, Ddc, Ddit4, Degs1l, Dnaja1,
Dnajb9, Dnajc12, Eif4a2, Entpd5, Ephx1, Errfi1, Esd, Ethe1, Etnppl, Fau, Fetub, Fgl1, Fmo1, Fth1, Ftl2-ps, Gc, Gbe1, Gclc, Gldc, Glrx5, Gm3579, Gm4076, Gm6402, Gnmt, Got1,
Gpld1, Gpt2, Gpx2, Gpx4, Grina, Grn, Gsta1, Gsta2, Gsta4, Gstm1, Gstm2, Gstm3, Gstm4, Gstm6, Gsto1, Gstp1, Gstt3, Gsr, Hexa, Higd1c, Hjv, Hnf4a, Hpd, Hpx, Hsd17b10,
Hspa1b, Hspa8, Htatip2, Igfbp4, Iscu, Lcn2, Ldhd, Lrrc58, Manf, MARC2, Mat1a, Mgst1, Mpc1, Msra, Mt1, Mt2, Mug1, Mup7, Neat1, Nme2, Nnmt, Nqo1, Nr1i3, Oat, Orm1,
Orm2, Pah, Pgam1, Pgd, Pgrmc1, Pir, Ppfibp2, Ppp1r3c, Prdx1, Prdx5, Prdx6, Prodh, Psmb5, Psmd5, Pzp2, Qdpr, Rarres1, Retreg1, Rexo2, Rida, Rnf128, Rnf149, Rpl10a, Rpl36, Rpl38,
Rplp1, Rps10, Rps18, Rps2, Rps26, Rps27a, Rps27rt, Rps28, S100a10, Saa1, Saa2, Saa3, Cd36, Selenbp1, Selenop, Serinc1, Serpina1a, Serpina1b, Serpina3m, Serpina3n, Serpinb1a, Slc22a12, Slc25a5, Slc35d1, Slc40a1,
Slc48a1, Slc67a1, Slco1a4, Sqstm1, Srxn1, St3gal5, Sult1a1, Sult1d1, Tbcel, Tceal8, Tdo2, Tkt, Tmem176a, Tmem176b, Tmem205, Tmem62, Tmt1a, Tmt1a2, Tmt1a3, Tomm20, Tpi1, Trf, Ttpa, Ttr, Txn1,
Txnrd1, Ubc, Uba52, Ugdh, Ugp2, Ugt1a10, Ugt2b1, Ugt2b35, Ugt2b36, Ugt2b5, Uqcrfs1, Usp2, Vmp1

Down-regulated or lower (361):
Fdx1 Dio1 Proz Gcsh Gjb2 Mrfap1 Hes6 Pklr Hagh Slc38a4 Ces2a H2-L Sephs2 Upp2 Hsd3b3 Lactb2 Cp Oaf Serpina6 Dhrs4 Igfbp2 Serpina4-ps1 Slc25a13 Arl5a Cyp4v3
Ugt2a3 Ptms Mlxipl Psenen Fermt2 Dmbt1 Crp Col18a1 Mttp Saa4 Apoc2 Epas1 Srebf1 Slc25a1 LOC100503721 Kyat3 Cyp3a11 Cyp4f14 Dbi Sec14l2 Ces1f Lcat Gm13430 Sar1b Ldha H2-Q8
Lgals9 Ifitm2 Vwce Psmb7 H1f0 Abcb4 BC094435 Plcxd2 Srd5a1 Pdcd4 Fabp1 Msrb1 Slc27a5 Tspan31 Glud1 Trp53inp2 Sucnr1 C730036E19Rik Vnn1 Foxa3 Gys2 Hmgcs2 Cebpa Fam47e Serpind1
Pglyrp2 Cyp2c29 Apom Ghr Elovl6 Elovl5 Hao1 Rdh9 Slc25a47 Amacr Nr1h4 Afm Abcd3 Hamp Gulo Rnase4 Tmem254 Nat8f2 Idi1 Mbl1 Mid1ip1 Uroc1 Rdx Tedc2 Ddx3x
Cyp2c23 Keg1 Aldh8a1 Ebp C1ra Agxt Sord Phyh Rab3a Chdh Ca3 Morf4l1 C2 Slc6a13 Apol7a Tmt1b H2-Q7 Pemt Cyp4a12a Morf4l1-ps1 Pecr Xbp1 Tsc22d1 Acsl1 Ces1e
Sdc1 Fabp2 Abcb11 Fcgrt Hmgcs1 LOC100504949 Rpn1 Oaz1-ps Glyat Hhex Hsd17b4 Tlcd2 Acot1 Idh1 Tmem50a Haao F2 Pnpla7 Pipox Lifr Cfh Pcyt2 Parp9 Lrg1 Cd164
H2-Q10 C8a Acadvl Tkfc Marchf8 Bhlhe40 Sumo2 Mgll Atp6v0c Hspb1 Igf1 Ywhae Cyp2c68 AW111846 Ppp1r3b Leap2 Cyp2d26 Txndc5 Pdhb Hsd17b12 Egfr Csad Nat8f5 Ephx2 Vkorc1
Scd1 Tle5 Kng1 Dhtkd1 Ptges3 Ces1d Cyp2c70 Hadhb GM20309 Stra6l AI195470 Ifi27 Scarb2 Nat8 Plpp3 C8g Acaa2 Osgin1 Creb3l3 Vtn Gstt1 Insig1 Uox Ptprf Fasn
Itih2 Serpinf2 Nudt7 Cldn3 Dmgdh Enpep Hgfac Pon1 Sema4g Akr1c6 C8b Chp1 Rps6-ps4 Apoa5 Fn1 Iigp1 Elovl2 GM20253 Slc22a7 Pygl Tars1 Serpina7 Itih1 Gpam Paqr9
Gjb1 Rtp4 Rpl36al Rpl36a Serpina10 Cfhr1 Slc17a3 Ces3b Hsd3b2 Rarres2 Decr2 G6pc1 Nat8f1 C4bp Serpina12 Sult2a8 Adipor2 Bst2 Ptma Pank1 GM19420 Ehhadh Aldh3a2 Mbl2 Tcl1b3 Hadha
Inhbc Clu Rpl35a H3f3b Aqp9 Gvin1 Slc16a2 Eno1b Ndufa1 Ak2 Slco1a1 C4b Pcnp Inmt Slc2a2 Kmo C6 Slc25a22 Igfals Gamt Nipsnap3b Tst Bkgd Sc5d Ndufa6
Acad11 Fdps Cyp2d13 Plin2 Higd2a Arrdc3 Apol9b Acly G0s2 Acsl5 Tfr2 Moxd1 Thrsp Agpat2 Otc Aqp8 C9 Decr1 Cdhr5 Gpi1 Rgn H2-K1 Apoa4 Hadh Lipc
Hc Cideb Adh4 Pck1 Nherf1 Hsd17b2 Tmem256 Hsd11b1 Apon Comt Crot Slc17a2 Acaa1b Tuba1b Fads2 Alad Igtp Retsat Rpl11 Ifitm3 Apof Cbs Hsd3b6 Ctsh Slc35d2
C1s1 Serpina1d Itih4 Bdh1 Khk BC052688 Lamp2 Fgb Aadac Ttc39c Cyp2j5 Ppib Tmem19 Me1 Etfa Adtrp Hsd3b5 Fgg Klkb1 Aldh9a1 Cpn2 H2-T23 Hsd3b7 Acat1 GM3601
Slc10a1 Fads1 Irgm2 Aox3 Calm1 Cyp2c37 Inpp5j Mup10 Elovl3
